Organism: Homo sapiens
Source: Harmonizome dataset LINCS L1000 CMAP Signatures of Differentially Expressed Genes for Small Molecules
Set type: small molecule perturbation
Association: gene-small molecule associations by differential expression of gene following small molecule perturbation
Measurement: gene expression by L1000 assay

Increased expression (69):
COL6A2 DUSP1 HLA-DQA1 HMOX1 NPY1R CA2 HSPA6 PSAP KAT6B CHAC1 PHLDA1 PLAU BHLHE40 JUN WARS1 SLC27A2 ITM2A CAPN2 OLFML2A SERPINA1 HERPUD1 DNAJA3 DDIT4 KLK5 MAP7
CREM FN1 SFRP1 IGFBP5 BAG3 RAD23B MAF 1060P11.3 BEX4 NPY HSPB1 IRF4 ACP5 DNAJB1 SCGN PRSS3 VCAM1 CADM1 NR1D2 SLC1A1 JUNB NR1H2 TSC22D3 PLCL2 VEGFA
UGT2B28 HSPA1A SERPINA3 PRKACB PPP1R15A MELK NEAT1 ADGRG1 SERPINA6 KRAS SLC39A14 GPER1 TXNIP DUSP5 ATP1B1 DSG3 LGALS3 GULP1 SLC1A4

Decreased expression (46):
HOXB2, ITGBL1, NUP85, HOPX, WFDC2, ALDH1A2, ADH1B, AOC3, TUBB4B, RAB25, SFN, PTGIS, CYP4B1, HNMT, HOXB6, NOTCH1, ZCCHC24, COL3A1, NAV2, TARBP1, CKAP4, SFTPB, SCGB2A1, TRIM2, TACSTD2,
ALDH1A3, OLFM1, CHN1, DKK1, C7, CCNE2, FBLN1, FLRT2, CCNA2, FGG, SFTPA2, PAPSS2, CYP1B1, CEMIP, CXCR4, PLIN1, TLR4, FABP4, TSPAN3, BIRC5, LIMCH1

Gene set: BRD-K20755323_-666_NCIH1694_6.0_h_40.0_um
